Organism: Homo sapiens
Source: Harmonizome dataset CMAP Signatures of Differentially Expressed Genes for Small Molecules
Set type: small molecule perturbation
Association: gene-small molecule associations by differential expression of gene following small molecule perturbation
Measurement: gene expression by microarray

Increased expression (100):
ALDH3B2, ALOX5, ALPK1, ATF3, ATG16L1, ATP6V0A1, CALCR, CASP8, CBL, CHAC1, CPNE7, CREBZF, CTSE, DCAKD, DDIT3, DENND6B, DOCK6, EDA, EGR1, ELP6, EPS8L1, GAB1, GLYR1, GM2A, GNG4,
GPD2, GPR22, GRB10, GRM7, HEXA-AS1, HFE, HSD3B2, IGFBP3, IL17RC, IL21R, INHBE, KIF21B, KIF5C, KLF6, KLHL22, KLHL28, KRT6B, LARP4B, LDLR, LSM14B, LSS, MELTF, MFAP3L, MTHFR, MUC5AC,
NBR2, NCAPH2, NR3C1, NR4A3, NSUN7, NUPR1, PCDHA5, PCDHGA1, PCDHGA10, PCSK6, PHLDA1, PIN4, PKD1, PLA2G4C, PLEC, PLPBP, PTCRA, PTPRCAP, PTPRO, RAB11B, RAB6A, RARG, RBBP9, RCAN1, RECQL5,
RNF125, RNF6, RTEL1, RXRB, SHOX2, SLC43A1, SLC7A11, SRCAP, SV2A, SYK, TAF9B, THSD4, TLE1, TMEM259, TNFAIP3, TOX4, TUBB7P, VARS1, VLDLR, WSB1, XIAP, ZFTRAF1, ZMIZ2, ZNF214, ZNF589

Decreased expression (95):
- AIPL1 (AIP like 1 HSP90 co-chaperone)
- ARID3B (AT-rich interaction domain 3B)
- B3GNT4 (UDP-GlcNAc:betaGal beta-1,3-N-acetylglucosaminyltransferase 4)
- BRS3 (bombesin receptor subtype 3)
- BTNL2 (butyrophilin like 2)
- CACNA2D2 (calcium voltage-gated channel auxiliary subunit alpha2delta 2)
- CALML5 (calmodulin like 5)
- CCDC33 (coiled-coil domain containing 33)
- CCL22 (C-C motif chemokine ligand 22)
- CD40LG (CD40 ligand)
- CD74 (CD74 molecule)
- CDH18 (cadherin 18)
- CDH19 (cadherin 19)
- CEL (carboxyl ester lipase)
- CFAP68 (cilia and flagella associated protein 68)
- CLDN14 (claudin 14)
- CORO7 (coronin 7)
- CPA2 (carboxypeptidase A2)
- CYP26B1 (cytochrome P450 family 26 subfamily B member 1)
- CYP7A1 (cytochrome P450 family 7 subfamily A member 1)
- DCBLD2 (discoidin, CUB and LCCL domain containing 2)
- DGCR5 (DiGeorge syndrome critical region gene 5)
- ERN2 (endoplasmic reticulum to nucleus signaling 2)
- F13A1 (coagulation factor XIII A chain)
- FGF6 (fibroblast growth factor 6)
- FLJ22184
- FXYD5 (FXYD domain containing ion transport regulator 5)
- GNG3 (G protein subunit gamma 3)
- GPR143 (G protein-coupled receptor 143)
- GPR65 (G protein-coupled receptor 65)
- GSTT4 (glutathione S-transferase theta 4)
- HOXA4 (homeobox A4)
- HYAL3 (hyaluronidase 3)
- IGSF6 (immunoglobulin superfamily member 6)
- IL2RG (interleukin 2 receptor subunit gamma)
- INKA2 (inka box actin regulator 2)
- IRF2BP1 (interferon regulatory factor 2 binding protein 1)
- ITM2C (integral membrane protein 2C)
- ITPKA (inositol-trisphosphate 3-kinase A)
- KCNS1 (potassium voltage-gated channel modifier subfamily S member 1)
- KLK11 (kallikrein related peptidase 11)
- LCP1 (lymphocyte cytosolic protein 1)
- LECT2 (leukocyte cell derived chemotaxin 2)
- LEFTY1 (left-right determination factor 1)
- LEFTY2 (left-right determination factor 2)
- LINC01587 (long independently transcribed non-coding RNA 1587)
- LINC03124 (long independently transcribed non-coding RNA 3124)
- LMTK1 (lemur tail kinase 1)
- LRP4 (LDL receptor related protein 4)
- LY6G6D (lymphocyte antigen 6 family member G6D)
- MOGAT2 (monoacylglycerol O-acyltransferase 2)
- MORC1 (MORC family CW-type zinc finger 1)
- NEIL1 (nei like DNA glycosylase 1)
- NHERF2 (NHERF family PDZ scaffold protein 2)
- OLFML2A (olfactomedin like 2A)
- PAX6 (paired box 6)
- PCDHB11 (protocadherin beta 11)
- PGR (progesterone receptor)
- PLCXD1 (phosphatidylinositol specific phospholipase C X domain containing 1)
- PLEKHF1 (pleckstrin homology and FYVE domain containing 1)
- POU3F2 (POU class 3 homeobox 2)
- RAB3IL1 (RAB3A interacting protein like 1)
- RAVER2 (ribonucleoprotein, PTB binding 2)
- RELB (RELB proto-oncogene, NF-kB subunit)
- RGSL1 (regulator of G protein signaling like 1)
- RNF122 (ring finger protein 122)
- RNF39 (ring finger protein 39)
- ROR2 (ROR family WNT receptor 2)
- RPL23AP32 (ribosomal protein L23a pseudogene 32)
- RPS4Y1 (ribosomal protein S4 Y-linked 1)
- S100A3 (S100 calcium binding protein A3)
- SATB1 (SATB homeobox 1)
- SDC3 (syndecan 3)
- SH2D3C (SH2 domain containing 3C)
- SHH (sonic hedgehog signaling molecule)
- SLC10A1 (solute carrier family 10 member 1)
- SLC16A4 (solute carrier family 16 member 4)
- SLC5A1 (solute carrier family 5 member 1)
- SLC6A14 (solute carrier family 6 member 14)
- SORCS3 (sortilin related VPS10 domain containing receptor 3)
- SPEG (striated muscle enriched protein kinase)
- STRA6 (signaling receptor and transporter of retinol STRA6)
- SYT13 (synaptotagmin 13)
- TACR3 (tachykinin receptor 3)
- TAS2R10 (taste 2 receptor member 10)
- TNFSF18 (TNF superfamily member 18)
- TRAPPC14 (trafficking protein particle complex subunit 14)
- TRIM21 (tripartite motif containing 21)
- TRMT44 (tRNA methyltransferase 44 homolog)
- TRPV4 (transient receptor potential cation channel subfamily V member 4)
- WNT10B (Wnt family member 10B)
- ZNF358 (zinc finger protein 358)
- ZNF442 (zinc finger protein 442)
- ZNF506 (zinc finger protein 506)
- ZNF613 (zinc finger protein 613)

Gene list: 5707885-6385
